AF-30-GH67_1uM
Homo sapiens, Harmonizome dataset NIBR DRUG-seq U2OS MoA Box Gene Expression Profiles

Dose=1uM, 7-(3,5-Dimethyl-4-isoxazolyl)-8-(methyloxy)-1-[(1R)-1-(2-pyridinyl)ethyl]-1,3-dihydro-2H-imidazo[4,5-c]quinolin-2-one, BRD4 gene inhibitor;BRD2/3/4/T BET familiy inhibitor targeting BRD4 (Novartis, 52912189)

Link: https://pubchem.ncbi.nlm.nih.gov/compound/52912189
Set type: drug perturbation
Association: gene-drug perturbation associations by differential expression of gene following drug perturbation
Measurement: gene expression by RNA-seq

Increased expression (115):
- MT2A (metallothionein 2A)
- MT1E (metallothionein 1E)
- DHRS2 (dehydrogenase/reductase 2)
- TIMP1 (TIMP metallopeptidase inhibitor 1)
- TUBB4B (tubulin beta 4B class IVb)
- DCXR (dicarbonyl and L-xylulose reductase)
- PRDX1 (peroxiredoxin 1)
- SLC25A21 (solute carrier family 25 member 21)
- RPL12 (ribosomal protein L12)
- CLPTM1L (CLPTM1 like)
- POLR2L (RNA polymerase II, I and III subunit L)
- MT1X (metallothionein 1X)
- MT1H (metallothionein 1H)
- CCDC85B (coiled-coil domain containing 85B)
- RPL36 (ribosomal protein L36)
- SDC4 (syndecan 4)
- LOC112694756 (uncharaterized LOC112694756)
- S100A10 (S100 calcium binding protein A10)
- TPT1 (tumor protein, translationally-controlled 1)
- NBEAL1 (neurobeachin like 1)
- RPS28 (ribosomal protein S28)
- UBB (ubiquitin B)
- IL18 (interleukin 18)
- NAA38 (N-alpha-acetyltransferase 38, NatC auxiliary subunit)
- PNPLA2 (patatin like domain 2, triacylglycerol lipase)
- RPL28 (ribosomal protein L28)
- RPLP1 (ribosomal protein lateral stalk subunit P1)
- CALM1 (calmodulin 1)
- RNASEH2C (ribonuclease H2 subunit C)
- LAGE3 (L antigen family member 3)
- COTL1 (coactosin like F-actin binding protein 1)
- XAGE1A (X antigen family member 1A)
- HSP90AA1 (heat shock protein 90 alpha family class A member 1)
- TMSB10 (thymosin beta 10)
- AAMDC (adipogenesis associated Mth938 domain containing)
- HMGA1 (high mobility group AT-hook 1)
- MCRIP1 (MAPK regulated corepressor interacting protein 1)
- PGK1 (phosphoglycerate kinase 1)
- EIF4A3 (eukaryotic translation initiation factor 4A3)
- ADI1 (acireductone dioxygenase 1)
- POLR2H (RNA polymerase II, I and III subunit H)
- TUBB2B (tubulin beta 2B class IIb)
- ANAPC16 (anaphase promoting complex subunit 16)
- AKR7A2 (aldo-keto reductase family 7 member A2)
- SELENOM (selenoprotein M)
- IMPDH2 (inosine monophosphate dehydrogenase 2)
- GAPDH (glyceraldehyde-3-phosphate dehydrogenase)
- RPS10 (ribosomal protein S10)
- SERTAD1 (SERTA domain containing 1)
- SOD1 (superoxide dismutase 1)
- DYNLL2 (dynein light chain LC8-type 2)
- PPP3CA (protein phosphatase 3 catalytic subunit alpha)
- APLP2 (amyloid beta precursor like protein 2)
- MDH1 (malate dehydrogenase 1)
- CKB (creatine kinase B)
- CNFN (cornifelin)
- SNRNP25 (small nuclear ribonucleoprotein U11/U12 subunit 25)
- GNB1L (G protein subunit beta 1 like)
- RPL5 (ribosomal protein L5)
- HLF (HLF transcription factor, PAR bZIP family member)
- EEF1D (eukaryotic translation elongation factor 1 delta)
- MYL12A (myosin light chain 12A)
- TUBB2A (tubulin beta 2A class IIa)
- BOLA2B (bolA family member 2B)
- TXNDC17 (thioredoxin domain containing 17)
- EGFL7 (EGF like domain multiple 7)
- CCN2 (cellular communication network factor 2)
- SKI (SKI proto-oncogene)
- GPX4 (glutathione peroxidase 4)
- FAM107B (family with sequence similarity 107 member B)
- RPS26 (ribosomal protein S26)
- NGFR (nerve growth factor receptor)
- FOS (Fos proto-oncogene, AP-1 transcription factor subunit)
- POLE4 (DNA polymerase epsilon 4, accessory subunit)
- GSN (gelsolin)
- RGS10 (regulator of G protein signaling 10)
- PDLIM4 (PDZ and LIM domain 4)
- RPL35 (ribosomal protein L35)
- CLU (clusterin)
- HNRNPF (heterogeneous nuclear ribonucleoprotein F)
- TRIM28 (tripartite motif containing 28)
- ATP6V0B (ATPase H+ transporting V0 subunit b)
- RPL36AL (ribosomal protein L36a like)
- KHDRBS3 (KH RNA binding domain containing, signal transduction associated 3)
- TCP1 (t-complex 1)
- CBR1 (carbonyl reductase 1)
- RBM8A (RNA binding motif protein 8A)
- VGF (VGF nerve growth factor inducible)
- TIMP3 (TIMP metallopeptidase inhibitor 3)
- MYL12B (myosin light chain 12B)
- RABIF (RAB interacting factor)
- RPS8 (ribosomal protein S8)
- RPL26 (ribosomal protein L26)
- PSMD2 (proteasome 26S subunit ubiquitin receptor, non-ATPase 2)
- RPL19 (ribosomal protein L19)
- THEM6 (thioesterase superfamily member 6)
- PHPT1 (phosphohistidine phosphatase 1)
- HPCAL1 (hippocalcin like 1)
- NUDT15 (nudix hydrolase 15)
- NOP56 (NOP56 ribonucleoprotein)
- TAF13 (TATA-box binding protein associated factor 13)
- EIF4EBP2 (eukaryotic translation initiation factor 4E binding protein 2)
- LDHA (lactate dehydrogenase A)
- VCP (valosin containing protein)
- ANXA2 (annexin A2)
- COX6A1 (cytochrome c oxidase subunit 6A1)
- SDHA (succinate dehydrogenase complex flavoprotein subunit A)
- TNFSF9 (TNF superfamily member 9)
- HBEGF (heparin binding EGF like growth factor)
- MAP1LC3B2 (microtubule associated protein 1 light chain 3 beta 2)
- TUBB6 (tubulin beta 6 class V)
- TPI1 (triosephosphate isomerase 1)
- UFD1 (ubiquitin recognition factor in ER associated degradation 1)
- MAPK8 (mitogen-activated protein kinase 8)
- RPS20 (ribosomal protein S20)

Decreased expression (303):
TRIP6 CRYAB PDLIM1 KCNN4 EDN2 SERPINH1 SYTL1 AP1M2 HAPLN1 ID1 CXCL14 TSPO CAV1 IQSEC2 NUPR1 VAMP8 SDC1 KLK6 RCC1L KRT75 ID3 KCNMA1 S100A2 MFAP2 QPRT
C11orf68 APOBEC3B SMIM29 PLPP2 SUGCT CCL26 KRT15 MISP DTYMK TUBB PCOLCE MINDY4 KRT7 PLK2 TPM1 SSC4D LYPD1 CUEDC2 TRPM2 PLP2 CUTA SYTL3 IL7R HDGF UFC1
DMKN DIPK1B SYNGR1 TGFBI DNAJC1 FIBCD1 STRA6 LMCD1 CCDC80 C5orf46 MAB21L4 PLPP4 MBOAT7 APOBEC3C TIMCC CHD3 HOXC11 LSM7 HR GKN1 GDPD5 NT5C SEMA3B UNC13D CTSC
NF2 IGFBP5 TMEM45A LETM2 CNN2 EIF6 EBI3 MAPK3 GDF15 MMP24 COL1A1 NME4 IL32 UROD MYL2 RBM14-RBM4 ANXA8L1 OLFML3 SHOC1 LRRC8A TGFB1I1 COMT IFITM3 ABCB9 IVNS1ABP
AP1S1 KRTAP2-3 LCTL LRRC41 SUN3 IFITM2 AMIGO2 RPS19BP1 RHBDD3 MICAL2 FOXS1 TRIM16 ADGRB2 GSTM4 MZT2A SPTB BIRC5 GSTO2 CAPNS1 KIFC3 BAIAP2L1 PTPRA PARP3 HRCT1 HIRIP3
CA12 ZNF579 WSB2 AOX1 COMMD9 TSPAN4 TGM2 PEF1 TNNT2 LCK PCLO PHF19 EMP3 ANXA3 TNNI3 DAXX TRIB3 ZNF467 CLPP MAPK12 SLC7A8 AEN SETDB1 NCF2 SPNS1
THY1 GLS2 COL16A1 KRT80 CUEDC1 SYDE1 TMEM238 PDGFC PLEKHG4 HSPB1 COMMD4 AGTRAP PTPRF MICALL1 CYB561 C8orf33 SH2D5 IRAK1 FXYD5 TUBA4A MMP2 LSR RIN2 COMTD1 MCM5
EIF4EBP1 GTF3C6 MUS81 ITGB5 MAGED1 UBE2C BRK1 CDK4 ARPC4-TTLL3 GPRC5A SERPINB6 ERG28 HOXC9 COL8A1 UPP1 ALDH3B1 CALB2 RARRES2 GP6 PHGDH DDB2 C12orf57 CSTB CRABP2 FBXO2
TEAD2 ANXA11 TXNRD2 PXMP2 PLAUR SCARA3 CCDC88B ABLIM1 RAB11FIP4 CMTM3 PHF5A TAGLN TRIM22 MOB3B SMG9 GPR87 KCTD15 PIANP TMSB4X FZD2 LDLRAD4 RASA4B TLE5 SPINDOC MYL9
PLAU SEPTIN3 SACK1H MYRF ZNF219 TNNT1 SHISA5 NREP VGLL4 ACOT2 SGCA PVR MKS1 DKK3 DNPH1 USF2 DCTN2 STX10 PPAN-P2RY11 SLC1A5 MRPL30 EPS8L2 PKD1L2 PDPN PDK2
MANEAL SIL1 MDK HLA-F POMZP3 ZNF32 C1QTNF2 KCTD14 HSPB2 ISG20 FLOT1 NBEAL2 PEMT SLC43A3 MUC1 JADE2 ADAMTS6 PNMA6A HOXA11 SLC6A9 VPS35L JDP2 TTYH1 MEX3A FOSL1
LSM4 RPL29 UQCR10 PLAC8 BNC2 UNKL YAP1 ST6GALNAC5 IKBKE KIF17 NRM RHOBTB3 FLT3LG PRR12 ADGRG1 PAFAH1B3 NCKAP5L CNDP2 ARHGEF16 RAB7B ACKR3 PCBD1 NR2F6 PLEKHA2 TRAF3IP2
ABHD14A-ACY1 S100A3 NECTIN2
